Organism: Homo sapiens
Source: Harmonizome dataset CM4AI KOLF21J CRISPRi Gene Perturbation Atlas
Set type: gene perturbation
Association: gene-gene perturbation associations by differential expression of gene A following perturbation of gene B
Measurement: gene expression by RNA-seq

Increased expression (306):
ABCD1 IL18 NPAS2 NLRC3 CCDC62 GABPB2 ALDH1A3 SERF1B ARHGEF15 ASMT FABP6 NLRP1 MICALL2 PIK3R6 TEF CBR3 ZBED8 RASSF7 NOXA1 SCNN1G ALPK1 RIPK4 GHDC TMEM200B ANGPTL7
ZNF747 DGKA ZNF436 CCDC175 ANAPC2 BIK WDR5B NEURL4 SAXO2 IL4I1 USP51 IFI35 TMPRSS11A ELF4 NTRK1 TM4SF20 COL7A1 SYNPO2L DHDH MAP3K7CL ATG9B PON3 HTR6 BTN3A2 ZNF287
PCDHB4 CDH6 ZBTB42 PDZD7 HPGD RGPD1 KCNIP3 KCNE3 GPD1L CR1 FOXL2NB MROH6 MCOLN1 SHD HEPHL1 CRYGS B3GALT4 TNFRSF9 FBXO6 OR2AG2 ADAM33 CHGA TNC EFNA1 OPRL1
TNFSF10 MFAP4 CORO1A C19orf38 TGFB3 SULT1A3 TAS2R30 OR9H1 C1orf74 GPR34 ALX4 CXCL13 ACTA2 SEMA4F POM121L2 MUSTN1 ABCC11 IGSF22 SAG RAB32 CD72 LEKR1 HSH2D LTB4R2 LAT
SPMIP11 PNMA6F SAXO4 C17orf113 LOC124906010 MARCHF4 MUCL3 CFAP299 KASH5 CFAP119 MINAR1 DNAI7 NFIX OTOF GBP6 POU2F3 CSF1 CDK3 S1PR5 CTU1 DSCAML1 CD44 GAPDHS TNFRSF19 PTGDR2
CLDN1 CCDC13 C1orf87 MAP1LC3C PLCXD2 POMC OAS3 CCDC92 TLR5 ARMC12 SAMD15 CP ZFP3 TMEM179 MYOT PRR15 C1QTNF7 TBX6 APOBEC4 SCIMP PIK3AP1 MYH11 ZNF778 TPTE EFHB
BFSP2 NOS3 SLC45A1 KISS1 TMEM154 HSPB9 TEKT5 SERPIND1 SEC14L6 IL11 SYNPO CLEC7A KIF4B EMILIN1 NAP1L5 DEFB134 EPX CNTD1 ARHGEF6 ABCA12 PDZRN4 ECE2 ACKR2 ACKR4 SHOX
WFIKKN2 RASGRP3 SSUH2 PLCG2 PAGE4 ADGRA2 CREG2 FBP1 CRYBB1 PTGIR NOX3 HGH1 LCN2 ADCY7 CDC20B MAP3K15 ZNF365 PCDHGB1 TMCC3 SLA2 OSCAR CRHR1 SLC13A5 C2CD4D DNAH12
FAM209A IL20RA RASSF9 ANKRD44 LEP POU4F1 TMEM253 ZNF563 ST8SIA4 KCTD17 TWIST1 PFN4 NRSN1 TMPPE SERPINB8 KIAA1755 FCER1G BTG4 LGALS1 SLC17A3 UNC5A SDR42E1 DNAJA4 ATP1A4 ZNF879
SERTM1 ARHGEF25 INCA1 EPHA8 TRAF3IP3 ABCB1 VPS37D LRP2 PADI4 GREM1 PLEKHF1 ARGFX RBKS MDGA1 KCNK17 CHAT TAPBPL NRG2 PSTPIP1 ZBBX ZFP36 NLRP9 PRCD CRYBA4 SGMS2
POLM ZBED5 NOMO3 GORAB AVPI1 FEN1 PCYT1B TTYH1 CEP41 GSAP ZNF521 BICD1 SLC43A2 MAFK PPARD IZUMO1 HLA-DQB1 SNAPC2 C8orf76 ZNF385C ZNF772 DDR2 PLK2 SLC35E4 DDX49
ALDH1L2 IGSF1 GAB1 ZNF311 CDH13 BRAP ANKHD1 BTG1 FAM227A ZNF451 GTPBP3 ZNF611 PRSS8 TECPR2 RTKN2 PAK3 PCDH7 NECAB1 SGMS1 GRB10 SMC6 CNGA1 YTHDF3 TRAF7 SERF2
SLC39A11 AFAP1 IRX2 CHKA PIGF FGF2

Decreased expression (129):
SMIM12, CERS1, ESRP2, IFIT5, PODXL2, ZNF598, ZNF768, SAXO5, ZNF764, FOXO3B, CLEC2L, SLFN5, NOXRED1, TMOD2, SPIN4, EGLN1, MMP14, CYP4Z1, CBFA2T3, CERCAM, SLC24A1, CA10, SLCO4C1, FKBP7, VPS16,
KCNQ1, ANO8, SDCBP2, PILRA, ATP6V1G2, SNX21, MBD6, SAXO1, HMGCL, YOD1, ABHD16A, SMIM10L2B, ZNF233, ARPIN, NRN1L, ERICH6B, MYLK3, EFCAB8, C4orf36, BCL6B, NEIL1, DMRTA1, FOXP4, BCORL1, PIDD1,
RWDD2B, BEX5, ZHX1, ITGA3, ZNHIT2, DTNBP1, ARHGAP18, PDE4B, NFYC, N4BP3, WRAP53, PEX26, SLC16A3, SPATA33, MMP17, MTHFD1L, CDC26, TMED7, TMEM41B, UNC13A, CLN3, AKTIP, GFER, NEB, YAF2,
KRT8, AFF3, POLG, GRIA4, TVP23C, ZNF212, MEGF6, CEP170B, SLC4A7, MAN1A2, GSR, NDUFAF1, DOCK11, LAGE3, STXBP5, SMG7, CTDSPL, MRPL30, PTGIS, SF3B2, FAM219B, PTPN14, ASB1, FAM184B, ZNF33A,
FKBP4, ATP11C, IFT172, CLSTN3, LSM2, MFSD11, MVB12B, CHM, GTF3A, TTI1, CST3, UNC119B, TANC1, SOCS2, ACOT8, ZNF345, CELSR2, IFNAR2, DPH2, PRKCI, SPATA21, SHISAL1, BMAL1, PMFBP1, METTL18,
ROBO3, SCN11A, SYT3, JTB

Gene set: FRS2
fibroblast growth factor receptor substrate 2.  (NCBI Entrez Gene Database, 10818)
